mepenzolate bromide CID 6461 mouse GSE50836 sample 2502
Mus musculus, Enrichr library Drug Perturbations from GEO

Study: GSE50836
Set type: genes differentially expressed after treatment with a drug or compound
Resource: http://www.ncbi.nlm.nih.gov/geo/

Up-regulated or higher (374):
Magt1, Gm2026, Gm14391, Pon1, Ppp1r2-ps3, Zfp593, Ift70b, Mphosph6, Snord32a, Phf11c, C2, Rbp7, H2-Eb2, Spa17, Gm4832, Slc60a2-ps2, Sphk1, Zfp600, Clic6, 5730507C01Rik, Glb1, Cyp4a12b, 2210418O10Rik, Pamr1, Tc2n,
H2bc21, Clec4a1, Sumo1, Snord49b, Wfdc6a, G2e3, Rpl15, Mthfd2, Snord38a, Etf1, Lrrn4, Cd226, Cenpq, Snora3, Serpinb1a, Cfap43, Sirpd, Igkv6-20, Impdh2, Gm3696, Pcdhb19, Snord52, Tagap, Npy1r, Cd177,
Il23r, Cwc22, Hsd3b5, Rbm12b2, Snord14d, Snord15a, Odc1, Cox7b, Zfp986, Mir136, Arhgef12, A630089N07Rik, Bhlhe41, Ccl27al, Gsta5, Rpl5, Nars2, Cmah, Gsto1, Hoatz, Slc15a2, Nox1, Bbox1, Cd96, Gjb4,
Snora69, Adamts1, Spata31e2, Tmem121, Adh7, Stk33, Snord1b, Hspa8, Tsga10, Ifi209, Pierce1, Cfap61, Xlr5a, Spg11, Smok3a, Sptssb, Mat1a, Scrg1, Myl9, Snora74a, Cd3d, Zfp619, Prrg4, Esm1, Or52h7,
Cdhr3, Zfp971, Lrfn3, Snora28, Ak7, Adgb, Id4, Smpx, Rhox4g, Rpl26, P2ry10, Cpe, Lat, Slco1a5, Rpl13a, Anp32-ps, Ifi211, Mapk13, Gm14288, Atg3, Gm6548, Nat8f4, Cd3g, Fam171b, Clec2i,
Itga6, Cxcr5, Tlr6, Zswim2, Arhgap15, Gm10509, Sult1d1, Upk1b, Gm20854, Sema3d, F630048H11Rik, Fabp4, Serpinb10, Mgat4a, Cd55, Or5w1, Per3, Vmn1r142, Ccnb1ip1, Cox7c-ps1, Snord35a, Tmem232, Gm4567, Rnf225, Rpa3,
Aass, Slc16a4, Snord47, Or10ab4, Chek1, Clec1b, Defa37, Prss35, Serpina4-ps1, Trgv4, Upk3b, AI503316, Chst4, Kir3dl1, Ces1g, Bmx, Themis, Pcdhb9, Gstm6, Or5t15, Zfp772, Cd46, Gvin-ps6, Gm10351, Snord73b,
Cdh19, Saa3, Rnu5g, U90926, Il7r, Sycp3, Mt2, Snord118, Igk-V28, Cd40lg, Grid1, Alox12e, Aox3, Msln, Vmn1r157, Snord68, Stard3nl, Thoc2l, Zfp870, Nme5, H2-Eb1, Or4a76, Podn, Snord14e, Fos,
BC094916, Snora24, Gnpnat1, Chrm2, Dnaaf6, Snora34, Zfp119a, Eif1ad6, Cd209f, Cyp2c67, Sfrp2, Nat8f7, Snord3b4, Adamts6, Plac8, Srsf3, Snord87, Tnni3k, Sntn, Rsph1, B3galt2, Thap6, Col6a5, Cimip2c, Snord115,
Mir703, Gsta3, Kcnrg, Gm14403, Lbp, Ifit1, Zfp951, Gm12695, Riiad1, Semp2l2b, Lck, Upk1a, Gm3892, Rnase2a, Or7e176, Zfp617, B930036N10Rik, Fbxw20, Flrt2, Mir196a-2, Vmn1r143, Sbspon, Sox11, Grp, Efcab10,
Aldh1a2, Snord15b, Cyp3a13, Itk, Adipoq, Six4, Apoc1, Fam3d, Ms4a4a, Rnu2-10, Nnat, Padi4, Ccn3, Snora61, Kcnip4, Gm5176, Scgb1c1, Alb, Cxcl13, G730007D18Rik, Itgb3bp, Rps24, Trat1, Snord37, Cd84,
Ccdc190, Rny1, St8sia6, Or8j3b, Ms4a6b, Ctla2a, Ugt2b38, Rad1, Dnal1, Arhgap40, Zfp125, Rps17, Zfp442, Hsd3b2, Zfp456, Rps16-ps2, Slc16a1, Amy1, Ctse, Mir683-2, Gm14305, Ace2, Dgkb, Snord22, Zfand4,
Magea3, Galnt5, Abcg3, Pkhd1l1, Rps19, Atg4c, Abcb11, Mgst2, Ang5, Ube2n, Minar2, Trim12c, Cops5, Alpl, Cd8b1, Ms4a4b, Ifi208, Ntrk2, Cyp4f15, Trim59, Acot10, Gm10759, Agmo, Snord33, Veph1,
Adamdec1, Gm7609, Snord53, Snord116, B4galnt2, Klhl4, Ifi27l2a, Cyp4a12a, Cr2, Dbp, Dmkn, Ca3, Cdh12, AK129341, Scarna13, 1700031F05Rik, Fggy, Sp140l2, Slc37a1, Naip2, Zfp931, Nudt21, Vaultrc5, Cyp2a5, Nppa,
Ctla2b, Klk1b3, Gpr141, Ppil6, Glyctk, Gpc5, BC005561, Rgs18, Icos, Snord61, Thap2, Fmo3, Rps2, Fam47e, Ifit3b, Apoo, Gsta4, Retn, Gm13034, Vmn1r41, Paip1, Or5b112, Sh3bgrl2, BC048546

Down-regulated or lower (226):
Tbx4, Pln, Lce1c, Lrat, Zp3r, Vmn1r71, Ahcy, Ptk7, Sox18, Gabra3, Lgsn, Lxn, C130026L21Rik, V165-D-J-C mu, Pdk4, 4930426L09Rik, Smim1, 4932414N04Rik, Clstn2, Gp2, Trpc4, Or2y12, Mmp19, Cntn4, Mmp9,
Tnnt2, Wif1, Brme1, Dyrk4, Or2h2, Sstr4, Hint2, H2ac18, Mir130a, Adh6-ps1, Cdh13, Rxfp4, Capza3, Ptgdr, Vmn2r129, Mc5r, Afmid, Ugt2b36, Prox2, Nrcam, Rnf144a, Meox1, GMCL1L, Cdc6, Or10j27,
Or5p70, Gaa, Samt1, Mir30a, Or4c10b, Mmp16, Scaf1, P4ha3, Mir200b, Zfand1, Tff2, Mir142, S100a8, Gbp4, Lgi1, Spon2, Magi1, Gml, G930009F23Rik, Mir224, Mrap2, Spp1, Olfm3, Vipr2, Il2rb,
Shisa6, Cib4, Or2aj5, Fbxo44, Ncr1, Or1o3, Raet1e, Kxd1, Ccl5, Bpifb1, Or52s1b, Coro2a, Lhcgr, Magea6, Popdc3, Or5w19, Crygb, H2-Ea, Sdsl, Gpr141b, Retsat, D17H6S56E-5, Anxa10, Defb35, Cd209e,
Carnmt1, Btnl5-ps, Cyp4f39, Akr1b1, Tmeff2, 9330159F19Rik, Klrg1, Igkv6-15, Tlcd2, Usp17ld, Dcpp2, Gprc6a, Tas1r3, Aldh3b3, Or6c35, Lrrc38, Cldn13, Vmn1r168, 9530002B09Rik, Igk-V1, Ccl17, 4930596D02Rik, Mela, Inpp5k, Trpd52l3,
Edem2, Grin2c, Perp, Irak3, Tex24, Hsd17b6, L1td1, Cma2, H2ac7, Gtf3c2, Baiap2l1, Dennd3, Mlana, Mrps21, Defb10, Gm10421, Nptx1, Defa17, Nkg7, Cd300lg, Gm3373, Angptl4, Defa25, Ajap1, Ccl3,
Sectm1a, 1810064F22Rik, Baalc, Siglece, Cep55, Slc25a31, Or2j6, Ear1, Ceacam10, Hs3st3a1, Slc26a11, Mir370, Tle6, Or2y15, Tac4, Nepn, Krtap10-10, Abca6, Or8a1, Or5m11b, Gstt1, Gzma, Myef2l, Vmn1r194, St6galnac2,
Mzt1, 3110053B16Rik, AF366264, Igkv1-117, Anapc13, Ssxb10, Fjx1, Clca1, Eya4, Loricrin, Slc25a47, Ros1, Mir145a, Prss42, Lncenc1, BC100530, Cda, Gzmb, Neurl3, Gm10670, Rhox2c, Cyp26b1, Ifnl3, Procr, Clec2l,
Ankrd13d, Vsnl1, Vmn2r56, LOC637260, Izumo4, Adhfe1, Mpp7, Gpr101, Gltpd2, Gm2237, Ccdc137, Slitrk6, Or10ad1c, Or6b9, Gdpd3, Prss22, Gbp11, Vmn1r152, Slco2b1, Gm8159, Crxos, Tmem200c, H2bc18, Or4k5, Il36b,
Zfp979
